Organism: Homo sapiens
Source: Harmonizome dataset Tahoe Therapeutics Tahoe 100M Perturbation Atlas
Set type: drug perturbation
Association: gene-drug perturbation associations by differential expression of gene following drug perturbation
Measurement: gene expression by RNA-seq

Increased expression (100):
IGFBP3, HIVEP3, ACTN1, DCBLD2, FMN1, IGFBP5, FN1, NDRG1, MT2A, WSB1, HLA-B, FMNL2, NPAS2, YWHAG, PHC2, ERRFI1, SERPINE2, IFRD1, TSC22D1, ZSWIM6, GPC6, SFTPA2, TIMP3, AFDN, ABTB2,
PDIA4, MCL1, PFKFB4, FUS, RPS12, CEMIP2, KHDRBS3, RPL37A, TMEM158, EGR1, TLE4, TPT1, RPS3, FLNB, TM4SF1, SETBP1, PLOD2, SMYD3, PRRC2C, FRMD4A, MMP14, STAT3, PDLIM5, TMSB10, MORF4L2,
HMGA2, ABL2, IFI6, HSP90AB1, APP, IFI16, RPS8, BRIP1, MACF1, PAX3, ITPR2, FOSB, SPTBN1, BPTF, RPL23, VCL, AKAP9, TANC1, P4HA1, PTPRF, RPL36, JUN, PDE4D, SPRED2, ITPR1,
RAD51B, SLC9A1, NFAT5, GBE1, MYO1E, VPS13B, KLF7, RPL26, ITGB1, MCTP1, PCDH7, INTS6, NFE2L1, MBD5, NAP1L1, DOCK4, RASA3, NEDD4L, UTRN, ZMIZ1, ENO1, WDR1, CTNND1, EZR, RALY

Decreased expression (100):
GAPDH, VGF, DCT, CD109, LOC112694756, ERO1A, POTEF, PDIA3, PGK1, TNFRSF19, NLGN1, TAGLN2, PLIN2, PDE10A, MDM2, EGLN1, NBAS, RBMS3, CPEB2, CNOT2, S100A6, SETD5, CENPF, PDK3, ICAM1,
HILPDA, RFX7, CALD1, NUCKS1, PKM, GDF15, PHLDA1, MIDEAS, CTSD, GOLGA4, NAMPT, NAV3, FOSL1, POM121, VDAC1, UHMK1, P4HB, SRPK2, TAC4, PTMS, PHF21A, TMEM123, LGALS3, INSIG2, TRIM2,
TBL1XR1, RNF145, PAN3, ESYT2, CHSY1, SCARB1, SLC5A3, INPP4B, ZMYND8, CD74, CDK14, TANC2, LGALS3BP, INSIG1, PAFAH1B1, KMT2E, BPNT2, KMT2C, TIMP2, MT1X, MYO10, EPS8, SPRED1, SREK1, MAP3K2,
ZNF638, PDPK1, CHD1L, REV3L, AFF4, FTH1, MARK3, GHR, GNAS, EIF3D, ZEB2, SF3B2, PABPC1, CCNL1, FBXL7, WDR45B, OXR1, CYGB, ACLY, BABAM2, RBM33, CDC73, GRID1, TAX1BP1, CDK19

Set: (R)-Verapamil (hydrochloride)_C32
(R)-Verapamil (hydrochloride) perturbation in C32 cell line (Tahoe Therapeutics)
